Organism: Homo sapiens
Source: Enrichr library LINCS L1000 Chem Pert
Set type: genes differentially expressed after treatment with a drug or compound
Resource: https://clue.io/

Up-regulated or higher (86):
NR3C2, PRPF18, ACAD8, DNPH1, PRR16, KNOP1, MTMR1, TAFAZZIN, ZRSR2, LAMA1, TANK, CDH6, ADAM18, COLGALT2, CCDC7, HNRNPF, CHERP, TBC1D1, ZP2, ZSCAN12, NKAPD1, TNFRSF25, CLOCK, AURKA, FLT1,
ATP5PO, BCL6, NABP2, CPSF7, ATP2B1, MRPL24, WASHC3, IL16, IL27RA, SUV39H1, AGER, ERAL1, ZNF839, EID1, ASCL1, CTDP1, ZBTB24, ARHGEF6, ASS1, PROM1, RRP1B, ETV5, DECR2, CALHM2, MCFD2,
JUND, KCNA2, TCF12, APOOL, EIF3G, DPT, APOE, NR3C1, SYNRG, TFPI, ALMS1, TBC1D9, MFNG, CTDSP1, ABCE1, LGR4, AMDHD2, YRDC, IGFALS, CLDN7, IDS, ANGPT2, C6orf120, ZZEF1, AKR1C1,
KIR3DL1, COPZ1, ZSCAN16, EIF2B3, ID2, ZYX, LINC00115, ITGA8, PHC1, HR44, CIB2

Down-regulated or lower (192):
AOC4P, ENTPD6, CUX2, PLSCR3, ELK4, ATAD3A, CALM3, PSPH, CCL25, CD7, PCGF2, MYRF, CEP135, AICDA, GALNS, BCAT2, ZNF586, COPZ2, LYRM1, CCHCR1, BAIAP2, PCM1, IQGAP1, PPP2R5B, GUCA2B,
RAC2, DDX4, SFN, SPAG7, NUP93, ARID4B, HESX1, EDNRB, ADCK2, MNAT1, HEG1, AVP, ARID3B, ZNF83, WASHC5, AKAP13, NPHP4, ACTL7A, GNG11, CAB39, BABAM2, GTF3C5, HPRT1, CYLD, CADM4,
ASCL1, GOSR2, KHDC4, AP3S2, CREB1, GRIN1, ANKRD36BP2, CARMIL1, HSD17B11, GTF2E2, GDNF, CYP4A11, ALDH3B2, ISOC1, RALA, SLC19A4P, CUL4B, ITPR1, ANXA5, COPS8, ERVMER34-1, RECK, TWF2, GPC4, DCAF8,
COL9A2, STUB1, ESR1, NPR2, RPIA, RGS10, GABRB2, DOK5, ATP6V1C1, PPARG, DNAAF2, KXD1, ASAH1, RFC2, TSR3, B3GALNT1, ARHGAP32, CEP131, APP, PSIP1, ACTN2, ACAA1, KLHL21, MYO15B, DPYSL3,
CDKN1C, SQOR, BLOC1S1, ADH5, ZNF821, SATB1, APOE, DNAJC1, DGCR11, CLEC4A, PGM1, NOSIP, BSPRY, ASB1, ANKRD10, CTF1, GABBR2, CHIC2, CCKBR, MAP2K5, BIN3-IT1, CTRL, CENPN, FFAR2, NNT,
PRDX6, CHTOP, RBM12B, IGSF9B, SLC35A1, CELF3, GADD45A, DENND1C, COL8A1, HR, DOK4, C12orf43, FOXC2, APLP2, PRUNE1, FLOT1, HEMK1, COPS7A, COA1, NOP16, FAM184A, CCKAR, DOP1A, SORBS3, GRB10,
BTF3P11, STAT3, CRB1, ADAM11, VCAM1, ARSL, CRBN, HOXA2, TMEM230, COPS7B, ANKRD27, AKR1C1, ATP8B4, HROB, ZBTB3, C3, STAT5B, FBXL12, DUS1L, BCR, CD28, EIF4A1, ABR, CALU, KLF9,
GABRA5, DMAC2L, C5, HOMER2, HAND2, EIF2B1, AASS, ARL4D, ANGPTL2, GET1, DBI, CA14, DEGS1, ACADL, RAB3GAP1, CCR2, RPN1

Gene list: CPC006 HA1E 6H-ag14361-25.0
